Uridine_NCI-H661
Homo sapiens, Harmonizome dataset Tahoe Therapeutics Tahoe 100M Perturbation Atlas

Uridine perturbation in NCI-H661 cell line (Tahoe Therapeutics)

Set type: drug perturbation
Association: gene-drug perturbation associations by differential expression of gene following drug perturbation
Measurement: gene expression by RNA-seq

Increased expression (100):
COL11A1 HSP90AB1 PABPC1 HSP90B1 TMSB4X HSPD1 MYH9 HNRNPA2B1 HNRNPU HSPA5 COL5A2 DST ITGB1 PEG10 PTMA CALR ZFAND3 YWHAE SRRM2 H1-4 KDM3A EMP1 YWHAZ THBS1 RAD21
PRKDC RERE HNRNPA1 SPTBN1 EIF1 STRN3 APP ANXA1 RPL3 MACF1 LAMC1 HNRNPR PHIP NPM1 SUPT5H CXADR NAP1L1 XPO1 SF3B1 PRPF40A UBR5 EPRS1 PPP1R12A MYL6 SRSF11
HNRNPH1 PPP3CA NFIA RPS2 NFE2L1 IQGAP1 PLPP1 SYT1 PPP1R15A HMGB2 MKLN1 TPR SMG1 RBM39 CSNK1A1 PRRC2C SF3B2 HNRNPK PRAG1 CSDE1 VIM SCRN1 SET PDIA6 DNAJC5
NCOR2 PICALM CKAP5 TOP2A DYRK1A IMMP2L POLR2B PJA2 MAP4K4 ARL6IP1 DNAJC1 SMC1A KTN1 FNDC3A STMN1 CALM2 HUWE1 SNRNP200 SPTAN1 TNRC6A SRRM1 SAMD4A DYNC1H1 EIF4A2 EIF4G1

Decreased expression (100):
- CADM2 (cell adhesion molecule 2)
- GAPDH (glyceraldehyde-3-phosphate dehydrogenase)
- RBMS3 (RNA binding motif single stranded interacting protein 3)
- ZNF292 (zinc finger protein 292)
- POTEF (POTE ankyrin domain family member F)
- CDH6 (cadherin 6)
- DEK (DEK proto-oncogene)
- TEX11 (testis expressed 11)
- ARHGAP15 (Rho GTPase activating protein 15)
- GULP1 (GULP PTB domain containing engulfment adaptor 1)
- KMT2E (lysine methyltransferase 2E (inactive))
- TMSB10 (thymosin beta 10)
- RHEB (Ras homolog, mTORC1 binding)
- ZC3H12B (zinc finger CCCH-type containing 12B)
- SEMA3A (semaphorin 3A)
- STAT3 (signal transducer and activator of transcription 3)
- ATP5F1B (ATP synthase F1 subunit beta)
- TAPBP (TAP binding protein)
- HMGA1 (high mobility group AT-hook 1)
- BCKDHB (branched chain keto acid dehydrogenase E1 subunit beta)
- TRPS1 (transcriptional repressor GATA binding 1)
- CENPE (centromere protein E)
- SMURF1 (SMAD specific E3 ubiquitin protein ligase 1)
- SRPK2 (SRSF protein kinase 2)
- CAPNS1 (calpain small subunit 1)
- FAM135A (family with sequence similarity 135 member A)
- DPYD (dihydropyrimidine dehydrogenase)
- TMCC1 (transmembrane and coiled-coil domain family 1)
- FXR1 (FMR1 autosomal homolog 1)
- RNPS1 (RNA binding protein with serine rich domain 1)
- CTNNA3 (catenin alpha 3)
- PDE4D (phosphodiesterase 4D)
- ARHGAP24 (Rho GTPase activating protein 24)
- PPM1D (protein phosphatase, Mg2+/Mn2+ dependent 1D)
- BSG (basigin (Ok blood group))
- ADGRG6 (adhesion G protein-coupled receptor G6)
- HMGCS1 (3-hydroxy-3-methylglutaryl-CoA synthase 1)
- CAMTA1 (calmodulin binding transcription activator 1)
- POU3F2 (POU class 3 homeobox 2)
- ZFP36 (ZFP36 zinc finger CCCH-type)
- FTL (ferritin light chain)
- RASAL2 (RAS protein activator like 2)
- RABGAP1L (RAB GTPase activating protein 1 like)
- PDPK1 (3-phosphoinositide dependent protein kinase 1)
- TMEM165 (transmembrane protein 165)
- DDB2 (damage specific DNA binding protein 2)
- SCAPER (S-phase cyclin A associated protein in the ER)
- ATF7IP (activating transcription factor 7 interacting protein)
- POGZ (pogo transposable element derived with ZNF domain)
- HNRNPD (heterogeneous nuclear ribonucleoprotein D)
- ZBTB20 (zinc finger and BTB domain containing 20)
- USH2A (usherin)
- TOX (thymocyte selection associated high mobility group box)
- RPLP1 (ribosomal protein lateral stalk subunit P1)
- ROBO1 (roundabout guidance receptor 1)
- NFKBIA (NFKB inhibitor alpha)
- KMT2C (lysine methyltransferase 2C)
- PLP2 (proteolipid protein 2)
- ZNF608 (zinc finger protein 608)
- REV3L (REV3 like, DNA directed polymerase zeta catalytic subunit)
- RPF2 (ribosome production factor 2 homolog)
- RPL21 (ribosomal protein L21)
- MOB1A (MOB kinase activator 1A)
- GPNMB (glycoprotein nmb)
- MACROD2 (mono-ADP ribosylhydrolase 2)
- NUP188 (nucleoporin 188)
- TBC1D5 (TBC1 domain family member 5)
- VGLL3 (vestigial like family member 3)
- GART (phosphoribosylglycinamide formyltransferase, phosphoribosylglycinamide synthetase, phosphoribosylaminoimidazole synthetase)
- AKIRIN1 (akirin 1)
- EXOC4 (exocyst complex component 4)
- TGIF1 (TGFB induced factor homeobox 1)
- FLVCR1 (FLVCR choline and heme transporter 1)
- AHI1 (Abelson helper integration site 1)
- HNRNPL (heterogeneous nuclear ribonucleoprotein L)
- RBM20 (RNA binding motif protein 20)
- TRIM2 (tripartite motif containing 2)
- RPL27A (ribosomal protein L27a)
- CNOT2 (CCR4-NOT transcription complex subunit 2)
- SMC4 (structural maintenance of chromosomes 4)
- SYNPO2 (synaptopodin 2)
- RPL23A (ribosomal protein L23a)
- HELLS (helicase, lymphoid specific)
- TCERG1 (transcription elongation regulator 1)
- LDHB (lactate dehydrogenase B)
- TUBA1B (tubulin alpha 1b)
- CHRM3 (cholinergic receptor muscarinic 3)
- TMEM117 (transmembrane protein 117)
- LAMA2 (laminin subunit alpha 2)
- INO80 (INO80 complex ATPase subunit)
- BICD1 (BICD cargo adaptor 1)
- PPP2CA (protein phosphatase 2 catalytic subunit alpha)
- TSEN15 (tRNA splicing endonuclease subunit 15)
- SOS1 (SOS Ras/Rac guanine nucleotide exchange factor 1)
- PRR11 (proline rich 11)
- TFPI (tissue factor pathway inhibitor)
- SH3RF2 (SH3 domain containing ring finger 2)
- NAMPT (nicotinamide phosphoribosyltransferase)
- EIF5B (eukaryotic translation initiation factor 5B)
- UBA5 (ubiquitin like modifier activating enzyme 5)
